Set: 6hr phenylanthranilic acid
Species: Rattus norvegicus
Database: Enrichr library TG GATES 2020
Set type: genes differentially expressed in rat or human cells and tissues after a compound
Resource: https://toxico.nibiohn.go.jp/english/

Genes (319):
Foxp1 Shld2 Gmppb Lcmt2 Bcar3 Rassf8 Prmt3 St3gal1 Hspb8 Rin2 Elovl6 Il1a Chordc1 Ndc1 Inhbb Acot2 Rars1 Cux2 Chpt1 Dipk2a Rnf141 Ugcg Plpp5 Itga7 Rtn4
Sec14l2 Slc22a30 Ehhadh Creb3 Plekha6 Nim1k Prxl2b Eif1a Zfp395 Xpnpep3 Omd Topbp1 Arhgap26 Dnajc12 Gar1 Lrig3 Atg10 Gpd1l Cyp26b1 Srsf2 Shq1 Dlgap1 Bcl3 Armcx3 Dgkd
Idi1 Tstd1 Nars1 Pkp2 Bdh1 Prpf38a Vezt Cinp Sybu LOC100910424 Srxn1 Il7 Ddx21 Tat Lgals2 Fam117b Trim2 Hnf1b Lrp2 Esrrg Enpp2 Fen1 Irf6 DENN2B Taf4b
Eef1akmt2 Anapc2 Fabp5 Id2 Tnfrsf1a Wwc2 Cryl1 Gnat1 Krt18 Aimp2 Nt5e Mrps18b LOC102550824 Gucy1b2 Luc7l1 Rb1 Tinf2 Dnaaf9 ZNF436 Mitd1 Lurap1l Ca3 Hars1 Cry1 Nop56
Ppid Pvr Mipol1 Hspa1a Gpat4 Utp3 Irak3 Nudt4 Grem2 Rnf217 LOC100912143 Nip7 Slc46a3 Aebp2 Rrp12 Fzr1 Cyp4a1 Socs3 Ddhd1 Tma16 Cptp Riok2 Kiaa0232 Trmt61a Hirip3
Atxn2 Arrdc3 Nif3l1 Ncald Fga Adora2a Dedd2 Sqle Sgk1 C12h12orf76 Dimt1 Smad3 LOC100912167 Nr2f2 Mbnl2 Rbm19 Smoc1 Rbm48 Inmt Hspa13 Chd9 Slc38a2 Bcl6b Msmo1 C17h7orf25
Nras Hsph1 Eva1a Eif1ad Tcf7l2 Jund Slc3a2 Sulf2 Hes6 Homer1 Gna14 Col6a3 LOC102554026 Ppargc1b Myorg Ube2g2 Cyp4a3 Onecut1 Pdk4 Cks1b Ptprf Stac3 Akr1c8 Slc41a1 Epb41l5
Slc25a25 Upf3b Sult1c2a Asb5 Gas6 Tbl1xr1 Slc25a23 Ccdc77 Ptpn21 Cav2 Cpne8 Nox4 Ankrd46 Atp6ap1l Odc1 Chlsn Stxbp6 Chac2 Znrf1 Hspa14 Pno1 Fn3k Zfp664 Preb Epn2
Cdk14 Myd88 Klf6 Plrg1 Galm Aqp8 C5h1orf210 Apon Cemip2 Zfp568 Dnajb4 Inhba Isg20 Sdad1 Baiap2 Gstt3 Gas2 Amigo3 Cebpd Rhobtb1 Map7d1 Rrp8 Qtrt1 Yars1 Dao
Zdhhc23 Tmed3 Raph1 Thrsp Btg2 Spon2 Pmepa1 Mta3 Slc29a1 Id4 Arfgap3 Xbp1 Mrnip Apol7a Thg1l Fam120c Noct Fdft1 Fchsd2 Mapkapk3 Vasn Trim14 Krt10 Pold4 Smad7
Nampt Fam13a Riox1 Ndufaf4 Arhgap6 Ltbp1 Eif2b1 Aspg Rhof Tnfrsf21 Rtp3 Mcl1 Prmt5 Acy3 Aimp1 Lgals1 Adap2 Zeb2 Atxn7l1 Nol8 Sirt3 Apex1 Tnfrsf12a Tgif1 Abtb3
Pelo Eola1 Rwdd3 Bbs2 Anks4b Adamts7 Rell1 Sec23b Ccdc86 Slc35b4 Got1 E2f5 Stat3 Gpr108 Cebpz Ddah1 Nav2 B4galt1 Fam184a Tusc3 LOC102547700 LOC102550246 Hmgcs1 Col1a2 Sec22b
C2cd5 Lsm8 Slc22a8 TIC1 Alpl Ext1 Hnrnpll Tmem184c Slc35d2 Sgms1 Cds1 Cnot9 Extl1 Sox4 Slc13a4 Tsr1 Cep152 Slbp Gtpbp4
